MCF7 TRANYLCYPROMINE 10NM 24H
Homo sapiens, Enrichr library Sciplex Drug Perturbation Signatures 2025

Set type: genes differentially expressed after treatment with a drug or compound
Resource: https://jaspar.elixir.no/

Up-regulated or higher (500):
SRPK2, NOP58, NFATC2IP, CDC42SE2, CYP20A1, IP6K2, BRI3BP, DSTN, PHB1, NR4A3, ECE1, USP32, UBE3C, CAPZB, BMP7, DNAJC11, CKAP4, KDM4B, ITGAV, ATAD2B, CBFA2T2, PCSK6, HELZ, SPNS1, RPS21,
TATDN1, WAC, B3GALNT2, EMP2, NBPF15, THADA, TMEM222, NUP160, ERRFI1, GPRC5A, KAZN, WDR43, TUBD1, INO80, ASAP1, TAF1, RPL10A, WASHC4, OSBPL10, METTL2B, SERINC5, RFX2, EIF4G3, TOP6BL, CPSF6,
CST3, CLPTM1, CASK, CANX, SQLE, NT5C3A, PRKAR1A, CMSS1, RSL24D1, RERE, AP1S3, CHD8, SKIL, RPL38, FBXW11, GLE1, METRN, MIS18BP1, MLEC, NIPSNAP2, ZDHHC7, MIMS2, ARID2, VMP1, DSPP,
HIVEP1, PTTG1IP, TUBA1B, ETF1, CUL3, RET, NEK7, PFKFB3, APBB2, APRT, GBE1, TGOLN2, RPS2, TFF1, GALNT15, TSPAN12, MTCH2, EPHX1, CREB1, ERBIN, MAPK1, PPIB, ST7L, SPTLC2, ATXN7,
MYO1E, COL21A1, NIBAN2, METTL2A, SH3RF1, ANKRD28, TMEM44, WWC2, NRP1, OXR1, ALPK1, WWTR1, PARD6B, ZDHHC17, PFDN4, FLNA, NCOA4, NCOA1, EIF5, AGPAT3, RPS5, RABEPK, USP4, ELOVL6, CRIP2,
SETD5, RPS29, SUFU, HSD17B12, GLO1, HDAC8, BRWD1, RALGAPA2, PHIP, PCMTD1, ROCK2, CSDE1, RPL15, KAT6B, DNAJC5, CEP192, ERGIC1, THSD4, CNNM4, NFAT5, MON2, LDLRAD4, PITPNC1, MRTFA, GOLGB1,
CLDN4, TRIM66, LPP, PKN2, TPT1, ENOX2, TMSB10, RHOBTB3, WNK1, SOS1, FAM91A1, RPS19, FBXO28, CSNK1G3, FNBP1L, CAND1, MBOAT7, RPS27L, RPS4X, GALNT11, MCM10, RPLP1, MAP3K20, ENSA, REV3L,
RTF2, ARID1B, FTSJ3, NCAPD2, FOCAD, RPL30, C2CD5, RBM10, BMPR2, PDSS2, SSR1, RAD51B, RPL11, RPL7, WDR73, ATP5MC2, HACD3, ABCC3, MAPKAP1, KHDRBS1, PSMA5, DAD1, CLPX, STAU1, LGALS3BP,
FUT8, XBP1, PROC, TCEAL4, EYA2, YWHAQ, TM7SF2, COL18A1, ATG7, PALLD, CMTM8, MBTD1, DTNB, CCDC47, PXDN, SIMC1, ARSG, RPS3, SLC25A25, TMEM150C, PRKDC, RRM1, ZNF292, RPL13A, ZSCAN5A,
AFTPH, SCCPDH, LOC102724023, ESYT1, BASP1, TPM4, ECHS1, MGST1, CTSD, ZHX3, DLG5, ARPC3, SKIC3, SLC7A2, CSNK1G1, QSER1, CYRIB, DLC1, ZFP36L1, PPP2R3A, GSK3B, RPL37, NAV2, RPL7A, MGAT5,
NALF1, SNRPD3, VAV2, UNK, RPL18, NAALADL2, PDE4D, ERGIC2, TOM1L2, ARHGAP26, FXYD3, LRPPRC, ZZZ3, RABGAP1L, KCNK15, WDR26, RANBP17, FAF2, BRD9, TFF3, KIF20B, ZNF236, PLEKHB2, MDM2, ORAI2,
PLOD2, TXNRD1, AGAP1, PTPN21, KIAA1217, RPL5, ARHGAP11B, TARS2, INSR, S100A11, RHPN2, DEPTOR, PCM1, TTC28, STOX2, RPL12, GDNF, STAT1, MCC, EEF2, H3-3B, RPL23, FYCO1, ZKSCAN1, KLHL22,
COL4A5, RYBP, RPSA, HMGN1, RPL28, TMEM41B, DOCK4, RPS20, AP4E1, CERS6, RHEB, RPS6, SMURF2, AFG2A, DNM2, DPH6, FRMD5, CSNK1A1, PSMD5, ZMYND8, SETD2, RPS8, ARFGEF3, RC3H1, RNF168,
TOM1L1, PRRC2A, BTBD1, SLC25A21, CHST15, TNRC18, ELAPOR1, TET3, DOCK1, ATP1A4, FARP1, TRIM37, TTC27, PLEC, SH3GLB2, NSMCE2, PCNX4, TMEM87B, CALR, MPP2, PPP1R15B, CEP95, TOP1, CLSTN1, GTF3C2,
IMMP2L, SFMBT2, GMPS, SP3, SPTBN1, NRCAM, ARSD, RBM19, UBR5, SYNE2, EMSY, EPS15, MBNL1, STRN3, STX8, SLC4A7, DCAF5, XIAP, CBX5, GREB1, VCL, UCHL5, RAB31, HMGCS1, KIZ,
MIMS1, HEATR6, CALU, TASOR, LRRFIP2, BLZF1, ABHD2, RPS11, IQCB1, VPS37A, FNDC3B, ARB2A, EPHA4, RAB10, HUWE1, YWHAG, MYH9, SLC39A11, FAM222B, DSCAM, POGZ, THUMPD2, POLR2A, SLC16A6, COX6A1,
EIF3E, COX4I1, NCOR2, RORA, AGTPBP1, TPD52, AHI1, RIPOR3, RPL37A, LDAH, TBCE, RPS17, KDM5A, B4GALT1, DCAF7, CDC27, NUP210, TRIP12, DEAF1, SLC25A13, XRN2, MRPS31, SNX29, RPL35, CDPF1,
SRRM1, NSD2, UBP1, SMG6, TMEM258, SYT1, GTF2IRD1, TRIM44, SGMS1, TOGARAM1, RPS16, SUPT5H, NUDT21, UPF3B, PPDPF, FBXL20, HM13, VDAC2, UBA3, ANKIB1, PSME4, GALC, ST8SIA6, PAN3, E2F3,
ZMPSTE24, DEGS2, EGR1, ABL2, MYO9A, VKORC1L1, KDM5B, SPAG9, U2SURP, MYL12B, NFATC3, RREB1, MBD5, CDC42SE1, AREG, KANTR, DIS3L2, SMARCA4, RPS18, GLYR1, RPL3, PDE8A, CCDC138, PTBP1, DNAJC22,
FBXO31, SMARCC1, G3BP1, TRIR, PSMD8, SAP130, SDK1, FAM120B, RPS3A, PTBP2, SLC26A2, GAPDH, OTUB1, CCND1, REEP5, KRT80, RERG, MGLL, SLC25A2, SCRN1, ARIH1, TANK, FTH1, NCOA3, PABPC1

Down-regulated or lower (498):
TENM3, BMPR1A, HCFC1, KRT18, PMPCA, SORT1, EIF4G1, BAG3, KDELR2, GFRA1, RABGAP1, EDF1, VPS72, MSI2, MRI1, AP3D1, CDK17, IRX2, MMS19, RAB11FIP3, SREBF2, TASOR2, FBP1, TMEM65, IFI6,
ZNF785, APPBP2, ESR1, PRICKLE2, MPP7, EXOC6B, ANKRD44, PBX1, USP9X, CRTC1, AGR2, BRD2, MYBL1, PIK3C2B, POLK, ZFHX3, CYP1B1, CLSTN2, ERBB4, LDOC1, RGS6, HIPK1, SEMA4D, HADHB, SLC6A14,
TBX2, DIP2C, NDUFV3, FGF12, KMT2E, H2AC6, NFX1, GPR137C, ASPM, PATJ, NCKAP1, SNX14, ACTG1, CLTC, RC3H2, OSTM1, SACK1H, TAC4, UBA2, ENAH, GEMIN5, NUMA1, ILF3, NBEA, ARFGEF1,
HSP90AA1, AGO2, PITRM1, BCL2, XPO1, CDT1, VTI1A, LRP1B, LGALS3, ASCC1, SUGP2, DCAF10, SON, PPP6R3, MARK2, THOC7, SUCO, MEIS1, SYPL1, TRPS1, SFXN5, MACF1, MYLIP, PDIA6, GPC6,
CUL2, IFITM3, COG5, NEBL, APLP2, UGCG, AK3, ANKS1B, AP2B1, SIK2, NCOA2, FAM193A, REPS1, HELZ2, RPS6KB1, POMGNT1, NR6A1, APOOL, PBX3, SUPT20H, ATP2A3, DNAJC1, TNKS, USP54, KIAA1671,
SETX, RNF169, WWP1, PPM1E, CSE1L, NECTIN2, IP6K1, SSR2, FKBP15, TPM3, POLR1A, CADM1, PIR, DST, PCNT, HERC4, SKA2, ATRNL1, TRRAP, YME1L1, SLC25A29, GNGT1, VAPB, ZRANB3, DPF2,
HECTD4, P4HB, MAP7, NPY1R, SLC20A2, CEP83, HSPA4, STC2, RNGTT, TBCA, SNRPA, PANK3, NFIB, KRCC1, NHSL1, SMC4, MKI67, CPSF7, KMT5B, GMEB1, THRB, SPTSSB, UIMC1, SLC24A3, HECW2,
MACROD2, PRMT1, COG8, DCLRE1C, NCAM2, GATA3, CORO7-PAM16, CHD6, SNRPD2, ARHGEF12, TEAD1, EPB41, CHCHD2, NPRL3, IGF1R, CKAP5, ADCY1, XYLT1, TMEM132A, MED13L, PIP4K2A, SPATS2L, HSPB1, ADAM10, TLN2,
PTPN14, PKM, UBC, LMNA, SLC1A5, ATAD2, SPAG1, RAD21, ABTB2, EPB41L5, TBL1X, MAN2C1, GCN1, UVRAG, TBC1D9, KCTD1, TMED8, ANK3, UTRN, ZBTB1, LIN52, PRKG1, KMT2A, FANCM, CACNG4,
OSBPL2, RPL32, CHMP4B, UGGT1, ATP6V0E1, FRYL, FAM120C, SLA2, ENPP1, IRF2BPL, AP2S1, RALGPS2, LYPD6B, PCDH7, STX17, UBAP2, CARMIL1, VPS13B, RRP36, GNAS, KITLG, ANO10, UACA, BIRC6, TC2N,
BCAR3, ELOF1, PGCKA1, ENO1, AFAP1, RANBP9, WWOX, ERH, TAOK1, IBTK, USP25, ZNF217, DNAAF9, FAF1, PBRM1, PTPRF, TRAFD1, GPATCH8, MACROH2A1, GYS1, PKIB, AP1M2, PHLPP2, PUM1, MYO5B,
DOP1B, FER, ZMYM4, ADCY8, ZNF207, TPD52L1, SUMF2, TMPO, TRA2A, HDGF, DCXR, FOXN2, DDX3X, TAF7, YES1, BTN3A3, PAPOLA, NHP2, MCCC2, STIL, MAST2, PDXK, NIPAL2, LARP1B, CYBA,
MEF2A, PEBP1, CLOCK, TMTC2, CDK6, ZBTB2, FOXP1, SYTL2, TP53RK, TACC2, XRCC6, MICAL3, NAP1L1, OPA3, TMEM131, PHTF2, GNA14, IDH2, RUNX1, LAMP1, SCMH1, COX6C, LRP11, NCOR1, MPHOSPH10,
ADGRG6, NRF1, PLEKHA7, CD9, ATXN1, PRKCA, DDAH1, GMDS, CRTC3, RPAP2, PPM1G, PTPRK, AQR, CCN5, KNL1, GRB14, SULF2, MYO10, CLDN3, VAPA, RBM6, KAT6A, PSMD6, ECPAS, IRS1,
CTBP1, PTK2, MAN1A2, FNBP4, KPNA1, SCYL1, ZMYM2, RALGAPA1, BSG, CA12, SIPA1L1, MPG, RPS23, LARGE1, ZSWIM5, RAD23A, STXBP5, PTGES2, BPTF, OTUD7B, FKBP3, EMC7, MYO5C, CNKSR3, PPP6R2,
PIAS1, PCMTD2, TUBGCP5, PRKCE, CHD9, SLC39A6, FKBP4, PREX1, CFAP44, DNMBP, TRPM4, PAFAH1B1, ZBTB4, LNPK, SCYL2, DCPH1, EVL, SACK1B, VPS13C, ATRX, HS6ST3, SAMD4A, STMN1, NUMB, AK1,
MYO1B, ARHGEF28, KRT8, TTC6, PSMD14, STRBP, RPRD2, FZR1, DCDC2, TRIP11, SMAD2, EPCAM, SLX9, COMMD10, OGDH, IFI27, CPEB3, MPZL1, HNRNPK, TMEM64, CLTA, SRSF10, ASH1L, MYO6, ARID5B,
HECTD1, CAPNS1, NPAS3, DHDDS, DCAF1, GNPDA1, RABEP1, XPOT, DYNC1H1, PLCB1, AKIRIN2, DYRK2, VEGFB, PSMA7, KRT19, ATP9A, STT3B, HMCN1, PLEKHF2, EIF5AL1, ZNF804B, PEAK1, COPG2, OGFR, ADCY9,
FANCI, MACROD1, VSIG10, ITPR2, PMEPA1, GRHL2, CTNND2, SMC1A, CA8, PLOD1, FDPS, ABLIM2, BCAS3, PRKAR2A, RGS17, GTF3C4, EEIG1, NUDT5, HEXA, CUX1, FBH1, CD46, DPP8, EIF3I, SREK1,
NELFE, PCED1B, DIAPH1, ITPK1, NQO1, ACAP2, RMND1, PRRC2C, MRPL13, TMCC1, SLC35E1, PCNX1, TCF25, ATP1B1, HS3ST3A1, LRSAM1, H2BC5, OSBPL9, HSPA5, HSP90B1, ARRB1, DHX9, NIPSNAP1
